Organism: Homo sapiens
Source: Harmonizome dataset LINCS L1000 CMAP CRISPR Knockout Consensus Signatures
Set type: gene perturbation
Association: gene-gene associations by differential expression of gene A following perturbation of gene B
Measurement: gene expression by L1000 assay

Increased expression (249):
HSPB1 S100A9 MMP12 RARRES1 S100A10 ALDH1A1 F2RL1 LCN2 S100A8 LXN BMP4 ANXA1 DNAJC15 CAMK2N1 PERP SMPDL3A LPAR6 SKAP2 TNFSF10 TMEM158 CXCL8 SLC38A6 TNNT1 TACSTD2 ATP6V1D
YPEL5 BAMBI FCN1 CHAC1 LTF MS4A6A TSPAN6 EVI2A MGAM S100A7 SLC47A1 HS2ST1 SCD MYB CCN2 CD9 GSAP SPATS2L PCK1 PYCARD ITGAE GALNT1 CYP4F3 HEBP2 GALNT3
ZNF277 LGALS2 RGS10 NPC2 CXCL1 ZBTB18 STEAP1 SERPINB1 EMX2 PLEKHF2 CETN2 COG7 TMEM176A IFT57 IFT20 ADD3 H1-2 SPINT2 TMEM126B EIF3E ASRGL1 CEL CAPG SC5D CD14
TMEM14A REG1A FCGR2B PLCB1 ALDH3A2 FST DCXR MBOAT7 CRYL1 CYB561 IFITM3 REG3A SH3YL1 FRMD4B IFITM2 FDX1 CD163 MCOLN1 SAMHD1 TMEM14B SPA17 AOC1 SLC14A1 CHIC2 PCCB
TMEM176B NEU1 RNASE6 CLDN7 GSTA1 QRSL1 STK3 FAR2 ARHGAP15 MMP9 ALOX5 BBOX1 SLC2A5 CD59 MERTK ERAP2 POLR1D VAV3 MAT2B TSPAN14 CAPZA2 PLAAT4 CD48 AMH SERPINB2
ACOT13 DPYSL2 ADM PDLIM1 FGGY ADAMDEC1 GLUD1 VIM LACTB2 ARL6IP5 CD2 ATXN10 TRIB2 ATP8B4 PRKACB KCTD12 TCL1A ECI2 GLUL GSTO1 KRT19 SUN1 SLC5A6 CYFIP1 NUSAP1
FGL2 HDAC9 HDDC2 SLC44A4 BNIP3L CLEC2B SLC15A2 CPVL ACP3 MS4A4A CALB2 ASPH CRELD2 CST1 HSD11B2 WASHC4 MPC2 PLK1 TMEM50B ATP6V0E2 MAP3K5 PIM1 AKT3 B3GNT2 PLA2G2A
SINHCAF BTF3P11 CCNG2 MDFIC CALB1 HMGB2 MDK SATB2 LY96 BPGM CYP3A5 APOBEC3B DUSP22 BCL2A1 CXCL9 COMMD10 STC1 CD46 IQGAP2 SH3TC1 CEP70 APOC1 LEMD3 MAN1C1 PLBD1
NRCAM IFNAR1 DKK1 BPHL SLC46A3 DPYD DAB2 LSR PAK1 MGST3 DHRS9 FBXO3 KRT20 MCUB AMDHD2 MRPS10 NDUFB5 SRGN H2AC8 MRPL40 IFT27 IGSF6 ACAT2 NOX4 TFEC
REXO2 TXN IL7 VCAM1 UGP2 RASGRP1 FAIM STX7 CDK14 RIT1 C1QB HCK SKIC8 FBXL5 BIK ASNSD1 IDH1 TCEAL1 SLC1A1 TCN1 CCNB1IP1 RNF43 CASP4 EIF2S2

Decreased expression (250):
ADO, DNAJA3, EGR2, SPRED2, CA2, SCG5, NTRK2, EGR1, LCP1, SSBP2, AQP1, TWIST1, ID1, RET, FABP4, CYP2B6, MFAP4, SCUBE2, CPS1, REEP1, TENT5A, TXLNA, TNS1, FNBP1, EEF1A2,
PTCH1, STAT3, CCND1, CALCA, DCLK1, RFC5, FEZ1, ITPRID2, HEY1, FGFR1, SOBP, LGALS3BP, CPE, DYNLL1, TIMP3, SFRP1, HAL, MCL1, LAMP3, BTG2, TNFRSF10B, PHLDA1, COL4A2, MN1, MYBL1,
C4BPA, SLC39A6, ISLR, OXTR, HSD17B2, PCDH17, ADCY9, RAMP3, LIMCH1, VWF, BEX1, ETS2, SLC24A3, NOVA1, SFTPB, RNF4, ARNT2, TLE4, ISG15, CX3CR1, IFI44L, ZBTB38, MMP2, CACNA2D2, TUBA4A,
UBA1, RRAGA, IGSF3, CXCL14, ACKR3, TIMP1, GSPT2, MT1M, RRBP1, BIRC3, LMO2, ANO1, CCL19, ANXA10, NGFR, ARMCX3, FCN3, SFTPA2, NFATC3, SETBP1, MX1, FIS1, SLC75A1, MYBPC1, CD40,
CCND2, DPYSL3, TFPI2, PIEZO2, MXRA5, LY6E, NAV2, TGFBI, HELLS, PIP, ATF5, ETV5, CRABP2, SEMA5A, BPIFA1, AUTS2, RNF34, DDX21, PFKFB3, MATN2, NDE1, PDE4B, CHD4, NSD2, CPT1A,
BMP2, RASSF2, OAS3, DIPK1A, IER5, MYH10, MARF1, CD93, NVL, TIMM17B, NRBF2, IRAK1, DPT, MAF, CH25H, NOP2, COL16A1, EIF5A, KRT14, APOLD1, MSX1, HOPX, IRS2, DUSP7, DYNC1H1,
LUM, PRDX2, SPOCK2, KCNE4, ASAP1, TMEM45A, S100A4, ITPKB, MID1IP1, RGS1, TGFBR3, TRIO, ADIPOR2, IGF1R, MAGED2, TNFAIP6, GPX7, RELB, SYNM, SEMA3C, FMOD, NFAT5, ADGRL2, KANK2, SEC14L1,
BRD4, RUNX3, TUBB2B, SPRY1, COL15A1, APLNR, CYB5R2, GPC4, SCGB2A2, COL4A6, HSPA1A, PROM1, STIP1, TMEM204, HERPUD1, SNAP25, GAB2, ANGPTL2, HBB, BCAT2, IFI6, TCTA, G0S2, MGRN1, SLC43A3,
ZFHX4, DGKD, LAMB3, BCAS1, MGLL, OGN, AVPI1, MT1E, SETD5, LMO3, VAMP1, EGFL6, ALDH1A3, FBLN2, NR4A1, CDH5, PQBP1, IFIT1, SERTAD2, COL14A1, GAREM1, ENO3, USP4, NLGN4X, KCNK3,
APOD, GTF2H2B, ATP1A2, BCHE, RFTN1, SLC34A2, SECISBP2L, MMP3, PTPRE, MTF2, SOX11, EDNRA, SV2C, SLIT2, TCF4, ADAM12, IGF1, PER1, TP63, GPM6B, MAGEA3, PRDX6, IRS1, PIGG, HMOX1

Gene list: FAAH
fatty acid amide hydrolase. This gene encodes a protein that is responsible for the hydrolysis of a number of primary and secondary fatty acid amides, including the neuromodulatory compounds anandamide and oleamide. [provided by RefSeq, Jul 2008] (NCBI Entrez Gene Database, 2166)
Link: https://ncbi.nlm.nih.gov/gene/2166
